Silenced gene: ZNF649
Species: Homo sapiens
Database: CM4AI KOLF21J CRISPRi Gene Perturbation Atlas, Harmonizome

Up-regulated genes (282):
A1CF, ABCC11, ABITRAM, ADAMTS9, AEBP2, AGXT2, AKAP3, AKR1B10, ALOX5AP, ANAPC10, ANKRD30B, ARHGEF15, ARMH3, ASMT, ATG101, ATP2C2, BIRC3, C10orf67, C1GALT1C1L, C1orf162, C20orf202, C2orf66, C3AR1, CCDC80, CCDC9B,
CCL22, CD79A, CD86, CDH19, CDHR1, CDHR2, CELF1, CFAP107, CFAP53, CFAP77, CHRNA1, CLEC20A, CLEC4D, CLEC5A, CLPSL2, CMTM5, CNDP1, CNGB1, CNR2, CNTN5, COX8C, CPB1, CREB1, CRYBG2, CSF1R,
CSNK2A3, CTSS, CXorf65, DAAM2, DAW1, DBT, DBX2, DCDC1, DCUN1D3, DDC, DDRGK1, DEFB109B, DGAT2, DIMT1, DIRAS3, DMRTA2, DNAAF1, DNAAF8, DNASE1L2, DNASE2, DPM2, DRD2, EDAR, ELP1, EPDR1,
EPX, EQTN, ERBIN, ERVFRD-1, FADS2, FAM156B, FAM209A, FAM228A, FAM240B, FBL, FEZF2, FGD2, FUT3, GALR2, GCM2, GDPD3, GFI1B, GJA10, GLT6D1, GNG8, GOLGA8R, GORASP1, GPRASP3, GPRC5A, GPRC5D,
GPSM1, GRM1, GSC, GUCD1, GYPE, HES2, HHLA2, HPF1, IFI16, IFNGR2, IGFL3, IHO1, IL17REL, IL2RB, ITGB2, ITK, IZUMO4, KANK2, KCNC2, KCNS1, KIAA1755, KLF1, KLK15, KLK3, KLK5,
KRT14, KRT15, LAMB3, LGI1, LILRB3, LILRB5, LITAFD, LOC124903372, LRRC38, LY6H, LY6K, LY75, MAG, MAMLD1, MANEA, MAP3K7CL, MCHR2, MDK, MICAL3, MISP, MLN, MOBP, MPO, MS4A6E, MT1M,
MUC17, MYADML2, MYCT1, MYO1A, NAALADL1, NKAIN2, NLRP11, NMUR1, NOMO3, NOTUM, NPHP1, NTN5, NTRK2, NUF2, OCSTAMP, OR8D4, OR8H1, P2RX7, PAQR5, PAX6, PAX9, PCDHB14, PDCD1LG2, PDE6A, PEAK3,
PENK, PHACTR2, PLA1A, PLA2G4D, PLAG1, PLET1, PLPBP, PNLIPRP2, PNPLA1, POTEF, PP2D1, PPDPFL, PPP4R3A, PPY, PRM2, PROZ, PRR35, PRTN3, PSMB5, PTGS1, PTPRC, PURB, RAD9B, RASA4B, RASSF7,
RBM12, RBM20, REXO2, RGS22, RGS8, RHOV, RHOXF2, RIBC1, RNF227, ROPN1L, RPAP1, RPRD2, RTP3, RUNX3, SAMD5, SAT1, SETSIP, SFTPC, SLC14A1, SLC16A13, SLC18A1, SLC23A3, SLC25A2, SLC28A1, SLC35E3,
SLC38A3, SLC39A12, SLC66A2, SLC71A1, SMIM17, SMPX, SOAT1, SPAG8, SPINK4, SPINT4, SRP9, SST, STPG2, TAF9B, TAS2R46, TCEA3, TDO2, TDRD10, TICAM1, TIMCC, TIMD4, TLX3, TM4SF1, TMEM212, TMEM217,
TMEM52B, TMEM88, TMPPE, TMPRSS12, TMPRSS15, TMPRSS4, TNFRSF17, TPK1, TRIM50, TRIM67, TRIP13, TSPAN19, TSSK1B, TTC32, TTPA, TXNL4A, UBE2L5, UGT2A1, UQCR10, VMO1, VPREB3, VSIR, WNT3A, WNT4, YJU2B,
YY2, ZBTB33, ZNF596, ZNF679, ZNF705D, ZNF750, ZNF804B
